# CRCGN008_HEPG2_24H:N08

Organism: Homo sapiens
Source: Harmonizome dataset Carcinogenome Chemical Perturbation Carcinogenicity Signatures
Set type: small molecule perturbation
Association: gene-small molecule perturbation associations by differential expression of gene following small molecule perturbation
Measurement: gene expression by L1000 assay

pyrazinamide 19.8 um perturbation at 24 h in HEPG2 (Carcinogenome)

Increased expression (31):
- CHN1 (chimerin 1)
- HEBP1 (heme binding protein 1)
- HLA-DMA (major histocompatibility complex, class II, DM alpha)
- INPP4B (inositol polyphosphate-4-phosphatase type II B)
- SUPV3L1 (Suv3 like RNA helicase)
- ARL4C (ARF like GTPase 4C)
- PRR15L (proline rich 15 like)
- PACSIN3 (protein kinase C and casein kinase substrate in neurons 3)
- STXBP2 (syntaxin binding protein 2)
- KCNK1 (potassium two pore domain channel subfamily K member 1)
- CASP2 (caspase 2)
- PEX11A (peroxisomal biogenesis factor 11 alpha)
- TBP (TATA-box binding protein)
- GATA3 (GATA binding protein 3)
- SFTPB (surfactant protein B)
- IGHMBP2 (immunoglobulin mu DNA binding protein 2)
- PPIB (peptidylprolyl isomerase B)
- POLE2 (DNA polymerase epsilon 2, accessory subunit)
- WDTC1 (WD and tetratricopeptide repeats 1)
- ADIPOR1 (adiponectin receptor 1)
- ARHGAP17 (Rho GTPase activating protein 17)
- PSMB8 (proteasome 20S subunit beta 8)
- CWF19L1 (CWF19 like cell cycle control factor 1)
- RRS1 (regulator of ribosome synthesis 1)
- MTA2 (metastasis associated 1 family member 2)
- GET3 (guided entry of tail-anchored proteins factor 3, ATPase)
- TXNL4B (thioredoxin like 4B)
- SDHC (succinate dehydrogenase complex subunit C)
- SNF8 (SNF8 subunit of ESCRT-II)
- ADAMTS13 (ADAM metallopeptidase with thrombospondin type 1 motif 13)
- THOC6 (THO complex subunit 6)

Decreased expression (27):
- ALDH1A1 (aldehyde dehydrogenase 1 family member A1)
- TLCD3A (TLC domain containing 3A)
- GOLT1B (golgi transport 1B)
- LDHD (lactate dehydrogenase D)
- TIMM9 (translocase of inner mitochondrial membrane 9)
- MTA1 (metastasis associated 1)
- ZMIZ1 (zinc finger MIZ-type containing 1)
- PSMB10 (proteasome 20S subunit beta 10)
- CRK (CRK proto-oncogene, adaptor protein)
- TOMM70 (translocase of outer mitochondrial membrane 70)
- ARID5B (AT-rich interaction domain 5B)
- TM9SF2 (transmembrane 9 superfamily member 2)
- OXA1L (OXA1L mitochondrial inner membrane insertase)
- NLRP4 (NLR family pyrin domain containing 4)
- GOLGB1 (golgin B1)
- SENP6 (SUMO specific peptidase 6)
- TSPYL5 (TSPY like 5)
- CCNB1 (cyclin B1)
- DENND4C (DENN domain containing 4C)
- YAF2 (YY1 associated factor 2)
- TJP2 (tight junction protein 2)
- SLC35F2 (solute carrier family 35 member F2)
- CTNNAL1 (catenin alpha like 1)
- DNAJC1 (DnaJ heat shock protein family (Hsp40) member C1)
- BMP4 (bone morphogenetic protein 4)
- CYP4F11 (cytochrome P450 family 4 subfamily F member 11)
- TCEAL4 (transcription elongation factor A like 4)
